Organism: Homo sapiens
Source: Enrichr library LINCS L1000 Chem Pert
Set type: genes differentially expressed after treatment with a drug or compound
Resource: https://clue.io/

Up-regulated or higher (92):
ACOX1 ADH5 AKR1C3 ALDOB ALDOC ALOX5AP ARHGAP19 ARHGAP22 ARHGAP28 ARID5B ARIH1 ASRGL1 ATXN10 BAG3 BATF C2CD5 CA12 CALCRL CAPN7 CD3G CD4 CDH3 CDHR1 CLCNKB CLPX
COPS8 CRISP1 CTF1 DICER1 DLEC1 DLGAP4 DSG2 DUSP11 EPS8 GJB3 GNAT1 GNL3L GOLGA2 GPI GTF2H2B HDC HDGFL3 HUS1 IARS2 IGHM INF2 ITGB3 JAG2 KIRREL1 KLRC3
KRT8P12 LAP3 LHX1 MEAK7 MPC2 MRM2 MSX1 MVB12B NAXD NCK2 NOSIP NOTCH1 NPBWR2 NPEPL1 NR0B1 NR0B2 NR2F6 PARD3 PMP22 PMPCA PNLIPRP2 PPP1R14B PTK2B PTPRF RARB
REEP4 RELB RPA1 RREB1 SLC27A3 SOS2 SOX11 ST3GAL6 SYK THAP11 TNFRSF11B TRIM13 WNT7A WSB1 WSB2 XPNPEP2 ZNF768

Down-regulated or lower (48):
ABCE1, ABHD2, ABLIM1, ADI1, ALDOA, AP1M2, API5, ATF4, ATG3, ATP6V0A1, AURKA, BCAP29, BDH2, BEND5, BMAL1, BMP2K, CA4, CACNA1I, CCL19, CD6, CRB1, CYB5B, DNAH3, ESS2, ETHE1,
FAM153A, FUBP1, GABRQ, HCN2, HDAC6, HLA-DMA, HLA-DRA, HNRNPA3, HSD17B12, HTATSF1, IGF2R, IL1R1, KALRN, LILRB3, LINC01565, NR2E3, NUCB1, POLE2, PVR, PWP1, RETREG2, STK38, WASF3

Gene set: CPC006 HT115 6H-hki-272-10.0
